Organism: Homo sapiens
Source: Enrichr library L1000 Kinase and GPCR Perturbations
Set type: genes differentially expressed after knockdown, knockout, mutation or overexpression of the named gene
Resource: https://clue.io/

Up-regulated or higher (300):
ABCG4, ABO, ACTL7B, ACTR8, ADAM18, ADCYAP1R1, AFF4, AKAP4, ALPI, ALPP, APBA1, APEX2, APOBEC1, AQP6, ARF1, ARHGAP26, ARHGAP6, ARHGEF6, ARSD, ASIC3, ASMT, ASPHD1, ASTN1, ATF7, ATP2B3,
ATP8B2, BAG5, BAP1, BARX2, BAZ2A, BET1, BICD1, BRF1, BTBD7, C1orf159, CACNG3, CACNG5, CADPS2, CAMK4, CARS1, CBLB, CBX6, CCDC15, CCDC40, CCDC70, CCN1, CCT8L2, CD5, CD7, CDK5RAP2,
CDKL1, CDKL3, CDKN1A, CFAP410, CFI, CHMP1A, CHRD, CLDN1, CLIC3, CLMN, CLSTN1, COL17A1, COPE, COQ7, CREBBP, CRNN, CRTC1, CYP3A43, DCLRE1B, DDX42, DLG4, DLX6, DMRT1, DNAH7, DPF3,
DPYSL4, DRC8, DSN1, DTX2, DTX2P1-UPK3BP1-PMS2P11, DUSP14, E2F1, ECE1, EEA1, EEF2, ENTPD7, ERICH1, EXOC7, EXTL3, F11, FAM120A, FAM66D, FBXO24, FER, FHOD1, FOCAD, FOXD2, FRMD8, FRZB, FSD1,
FUS, GAPDHS, GART, GATAD2A, GDF11, GDNF, GHSR, GPR45, GRIK5, GTF2F1, GTPBP4, H2AC11, H2AC14, HCN2, HCP5, HLCS, HMGN1, HMGXB3, HNRNPA0, HOMER3, HOXD9, HS3ST3B1, HSD17B3, HSD3B2, HTR7,
HYDIN, IFT22, IFT57, IGH, IGKV1-5, IGKV3-20, IGKV4-1, IL23A, INPP4A, IPO7, IQSEC3, ITGAL, ITPR2, JAK3, KANK3, KCNA4, KCNJ14, KCNQ4, KDM4C, KHSRP, KIF25, KIFC1, KLF3-AS1, KMT2A, KRT34,
KRT36, KSR1, LHX6, LIMK1, LINC00115, LINC00472, LMTK2, LOC100130741, LOC399904, LRPPRC, LRRC36, LY9, LZTS3, MAPKAPK5-AS1, MEX3D, MGAT5, MINDY2, MLL4, MMS19, MOK, MRM1, MTMR3, MTTP, MYBPC3, MYL10,
NAT8B, NDUFAF5, NEUROD4, NEUROG1, NFIL3, NMRK2, NOP16, NR6A1, NT5C2, ONECUT2, P2RX3, PATJ, PCNX4, PDE4DIP, PDGFA, PDHB, PDP1, PDX1, PGLYRP4, PHACTR4, PHF20L1, PHLDA3, PIK3IP1, PKP1, PLCB2,
PLCG2, PLD1, PMS2P1, POLL, POU2AF1, POU3F1, PPP2R2D, PRKACG, PSMD13, PTCH2, PTPRA, RAB22A, RANBP3, RANGRF, RASA3, RASGRP2, RBFOX1, RBL2, RBP3, REXO2, RFX1, RFXAP, RMND5B, RNF216, RPL13,
RPL17, RPL23AP32, RPL3, RPL7, RPS14P3, RPS21, RPS6KB2, RRAGB, S1PR2, SEMA4F, SEZ6L, SFRP5, SIAH1, SIRT7, SLC10A3, SLC12A4, SLC13A2, SLC15A1, SLC16A8, SLC45A2, SLC6A11, SLC7A2, SLCO1C1, SMAD1, SNRNP70,
SPATA1, SPATA31C2, SPN, SPTBN4, SRPK2, SSRP1, ST3GAL4, STK25, STX16, STX18, SUGP1, SUPT6H, TAP2, TBCD, TBX6, THAP3, TMEM212, TMEM238L, TNIP3, TNP1, TNXB, TRAPPC10, TRAV8-3, TRH, TRIM38,
TRMT9B, TSPAN32, TTC21B, TTC38, TTR, TUBB3, TUBGCP2, TXK, USP22, USP39, USP9X, VPS13C, VPS54, VSIG10, VSX1, VWA7, WDR37, WNT8B, XYLB, ZC2HC1C, ZCCHC14, ZER1, ZNF76, ZNRF4, ZP2

Down-regulated or lower (300):
CPT2, UPK3A, TMEM127, UMPS, ALG12, RFPL2, ST20, SPRED2, PAN2, SMG7, TGFB3, DKK2, SVEP1, PHLDA2, MAPT, ABCF2, EXOSC2, DOCK5, KRT35, BTD, ETV2, FOXA1, ARHGAP11A, CIT, MEOX2,
GUCY2C, MMP7, CDC37L1, ZBED1, IL12A, RPS6KA6, TNNI2, COX10, EXTL2, ANGEL2, IL3, DCP1A, KIF22, IKZF1, GTF2A2, SPTA1, ADCY6, TCF20, EIF2B3, VPS33B, COL4A4, DMXL1, WWC3, SMARCD1, MT4,
CASP9, RTN4, SLC12A9, TRIP11, PSMB10, SNED1, RFC2, CHRM5, KCNJ10, HRC, TIA1, SNX5, GRK2, YBX3, RAP2B, BCAT2, OLFML2B, CAVIN3, ALDH1A2, ZBTB3, SLC25A16, MTO1, ALDH3A2, KIAA0319L, CYP3A5,
HGSNAT, KLHL20, TPM3, DDX43, CBX5, DTX4, ENTPD3, RNF5, TTC12, BACH1, CDKN2A, POU6F1, HIC1, FAM86B1, HRG, JAK2, LAD1, DUSP9, PBLD, TAF4B, RBM34, METTL3, PCSK5, PLOD3, LCP1,
GABRR1, NR0B1, KDM4D, AAAS, AOX1, MBOAT2, ERMAP, ADH1C, KDM5C, MTF2, ABHD3, CLCN2, TRIM3, HAL, REL, CUL5, MAGEC2, ASH1L, BCOR, PIK3R4, MARCHF1, ATF7IP2, YIPF6, BMPR2, NOL11,
SIKE1, PRDM13, SCRN3, ZNF197, H2AJ, TRAPPC14, TSR2, LOC100287590, KATNB1, SLC22A8, ZDHHC17, ZW10, OTUB1, MCTP2, PRDM10, HR44, GPRC5C, VPREB3, RABEP2, PEX7, PSMA2, YIPF3, ST3GAL6, TRIM23, DMC1,
MED8, TGS1, DRP2, ATP2C1, DDX25, TCF3, TM9SF4, FXN, ANKRD49, ZNF550, BRWD1, LOC100507284, ZFY, TMEM8B, ZNF764, UNC5C, POLE, BTBD18, RUSC1, CNGB3, MED18, RBM19, ARHGAP24, RIMS2, ZNF358,
ZNF343, MAGEB1, HMGB1, VPS35L, DRG2, TNFSF8, ABCB11, ACAA2, GPC5, MICU1, ZNF668, MAPKAPK5, DHX40, ZNF35, NANS, NUFIP1, UQCRC2, NAT2, SINHCAF, SMAD9, ABCC1, FUT4, PLEKHF1, KAT8, CPLX2,
TMED7, BYSL, SCNM1, COPZ2, ZBTB44, ERP44, ZNF107, LRFN3, ZWINT, PRSS1, ASPM, IDH3B, GGT5, CUZD1, PIK3CG, TNFRSF21, WASL, ATP5MC3, TNFSF10, EIF2B4, QRICH1, STATH, NPEPL1, PAX7, MAP3K9,
MRPL40, CKS1B, DHRS9, FDX1, EPB41L3, C9ORF38, FOXRED2, NRDE2, DAO, CNR2, RTF2, UMOD, CREB3L2, TNN, ATXN1, PLA2G6, RRH, ERI2, INVS, CTLA4, MMD, CSNK1E, MIPEP, NDUFB4, REXO4,
SLC29A3, SAMD4A, CAPN6, POMT1, KAT6A, FCGR2C, H4C13, SLC38A4, CYP3A4, ST6GAL1, EEF2KMT, SRR, SBNO1, FGB, GPR137, RPL9, ENOPH1, KCNK2, PLA2G3, HLA-DRB4, ZNF430, VILL, COPS5, SCFD1, ITSN1,
RAD51, BBS4, MYH15, GLB1L, COL4A3, AADAC, THAP7, UTP25, POLR1C, PRKCA, TACO1, PRX, CLEC4A, PPP2R1B, SGCA, USH2A, BMP8B, BCL7C, TTC39A, RAC3, TOMM40, CNOT3, HCFC1R1, SH3BGR, PC

Gene list: HCN3 knockdown 96h PC3
